Berbamine (dihydrochloride)_NCI-H23
Homo sapiens, Harmonizome dataset Tahoe Therapeutics Tahoe 100M Perturbation Atlas

Berbamine (dihydrochloride) perturbation in NCI-H23 cell line (Tahoe Therapeutics)

Set type: drug perturbation
Association: gene-drug perturbation associations by differential expression of gene following drug perturbation
Measurement: gene expression by RNA-seq

Increased expression (100):
EEF2, AKAP12, KTN1, TPM3, HNRNPA2B1, RAD51B, SCD, PRRC2A, TPI1, HNRNPA1, KRT18, SET, SF3B1, HSPD1, RPS3, RPL37, CSDE1, GBE1, CEP250, PRELID2, SRRM2, YBX1, BNIP3L, PABPC1, VIM,
PTMA, CENPF, EIF4H, PCBP2, PLEC, RPS21, HSPA8, NACA, RTN4, HDGF, RPS4X, RPL11, RPL35A, SYNE2, MCL1, DNAJC5, ERO1A, RPL5, RERE, LOC112694756, CCDC88A, RPS12, SREBF2, SYNCRIP, YES1,
HNRNPH1, PDE4D, MYL12B, DYNC1H1, RNF213, RPL37A, ERBIN, MDGA2, RPL3, RPS27, ENO1, ANKRD36B, CCT2, RPL36, HNRNPU, ZNF148, MSN, ITPR2, TPM2, DDX5, LRRFIP1, SNRNP200, MT2A, TMBIM6, HMGCS1,
MYH9, RPS17, RPL34, LDHB, CHD4, LRBA, PPM1L, NUP58, PA2G4, RACK1, RPS8, PFDN2, DCAF8, KCNMA1, TMSB10, CHD1L, ASAP1, IGF2, ENAH, ZNF292, ACTN1, CHD3, IQGAP3, FKBP4, NCOR2

Decreased expression (100):
GAPDH TFPI2 HSPA5 EGR1 HSP90B1 EXT1 OSMR CCDC200 SMURF2 CALM2 ELL2 ATP1B3 HERC4 NABP1 KPNA4 SEMA3C ATF6 ERRFI1 LRPPRC FUS PHLDB2 TM4SF1 USP34 SENP6 CDK17
CRK TAOK1 GPHN MMP12 GNB1 TXNRD1 EIF4G3 RPL6 H1-0 RAB10 ZNF217 PDLIM5 SETD5 RHEB RAB7A STAU1 PDE10A IER3 EML4 TAS2R14 VMP1 ITFG1 PPP1R10 ZMYM4 NUFIP2
GOLT1B KLF6 ZFR ANKIB1 SPAG9 CSE1L SPIDR DCAF10 LOC102724023 YAP1 EIF2S1 NSUN6 PPP6R3 COPA DHFR CAPZA1 TMEM263 PDIA4 RAP1B SRP72 PHF3 STC1 RPS15 NBEAL1 SPRED2
UBE3C CLDN1 TFPI NPM1 TMX3 PCNX4 BMAL2 RBBP6 MORF4L2 CLIP1 VCL MYSM1 ARID2 WNT2B RAD21 TASOR2 RAB5A BLTP1 RSU1 SLC25A37 AP3B1 SLC2A3 GPATCH8 WNK1 CANX
